# CPC017 HEPG2 6H-meclocycline sulfosalicylate-10.0

Organism: Homo sapiens
Source: Enrichr library LINCS L1000 Chem Pert
Set type: genes differentially expressed after treatment with a drug or compound
Resource: https://clue.io/

Up-regulated or higher (42):
STAT1 NFIB STAMBP PATJ ABCG1 RBM15B DNTTIP2 DCUN1D4 ADH5 LST1 SNCA RASA1 IFNA2 NALF2 DYRK1B SPDL1 ESR1 FPGS EIF4B KAT8 B9D2 CA14 STX1A COPZ2 AAK1
CPNE6 CCL17 GUF1 DNAI2 CRIM1 COL10A1 NUP62 PYGL GUCY1B1 SLF2 CENPN GARRE1 CDHR1 TMEM109 DUSP6 ITCH PWP1

Down-regulated or lower (37):
ACOT9, ACYP2, ARHGAP35, ASMT, ATP2A3, ATP6V0E1, BEX4, BTBD7, CCDC198, CEP57, DTNA, ECEL1, FGA, FGFR2, FGFR4, GOLGA1, GZMK, HAVCR1, IFT74, IGFBP1, KCNJ12, LHX1, MAP2K2, MELK, MTCL1,
MTMR7, NCR3, NOP14-AS1, NRSN2, NRTN, PPP1R14B, PTPN21, RAB11FIP2, RC3H2, SLC1A4, TIMM9, TRIM38
